CPC014 A375 6H-hy-10459-10.0
Homo sapiens, Enrichr library LINCS L1000 Chem Pert

Set type: genes differentially expressed after treatment with a drug or compound
Resource: https://clue.io/

Up-regulated or higher (141):
- ACOX1 (acyl-CoA oxidase 1)
- ADAP1 (ArfGAP with dual PH domains 1)
- ADCY9 (adenylate cyclase 9)
- ADRA1A (adrenoceptor alpha 1A)
- AFF1 (ALF transcription elongation factor 1)
- ALG12 (ALG12 alpha-1,6-mannosyltransferase)
- ALG8 (ALG8 alpha-1,3-glucosyltransferase)
- AMACR (alpha-methylacyl-CoA racemase)
- ANAPC5 (anaphase promoting complex subunit 5)
- APOOL (apolipoprotein O like)
- ARFGAP1 (ARF GTPase activating protein 1)
- ARHGAP11A (Rho GTPase activating protein 11A)
- ARHGAP33 (Rho GTPase activating protein 33)
- ASB4 (ankyrin repeat and SOCS box containing 4)
- ASS1 (argininosuccinate synthase 1)
- ATOSB (atos homolog B)
- ATP2A3 (ATPase sarcoplasmic/endoplasmic reticulum Ca2+ transporting 3)
- ATP2B1 (ATPase plasma membrane Ca2+ transporting 1)
- ATP6V0A1 (ATPase H+ transporting V0 subunit a1)
- ATXN2 (ataxin 2)
- ATXN2L (ataxin 2 like)
- BCKDHB (branched chain keto acid dehydrogenase E1 subunit beta)
- BCLAF1 (BCL2 associated transcription factor 1)
- CAPN9 (calpain 9)
- CARD8 (caspase recruitment domain family member 8)
- CARMIL1 (capping protein regulator and myosin 1 linker 1)
- CBLL1 (Cbl proto-oncogene like 1)
- CCND1 (cyclin D1)
- CCND2 (cyclin D2)
- CD44 (CD44 molecule (IN blood group))
- CDKL3 (cyclin dependent kinase like 3)
- CDKN2D (cyclin dependent kinase inhibitor 2D)
- CHD8 (chromodomain helicase DNA binding protein 8)
- CIB2 (calcium and integrin binding family member 2)
- CLN8 (CLN8 transmembrane ER and ERGIC protein)
- CNPPD1 (cyclin Pas1/PHO80 domain containing 1)
- CNTNAP2 (contactin associated protein 2)
- COCH (cochlin)
- COL11A1 (collagen type XI alpha 1 chain)
- COPZ1 (coat protein complex I subunit zeta 1)
- COX7C (cytochrome c oxidase subunit 7C)
- CPSF7 (cleavage and polyadenylation specific factor 7)
- CYP1A2 (cytochrome P450 family 1 subfamily A member 2)
- DCAF11 (DDB1 and CUL4 associated factor 11)
- DECR2 (2,4-dienoyl-CoA reductase 2)
- DNASE1L2 (deoxyribonuclease 1 like 2)
- DOCK2 (dedicator of cytokinesis 2)
- DPT (dermatopontin)
- DRD1 (dopamine receptor D1)
- DTX2 (deltex E3 ubiquitin ligase 2)
- DYNC1LI2 (dynein cytoplasmic 1 light intermediate chain 2)
- EID1 (EP300 interacting inhibitor of differentiation 1)
- ENTPD4 (ectonucleoside triphosphate diphosphohydrolase 4)
- F3 (coagulation factor III, tissue factor)
- FASTKD1 (FASTK mitochondrial RNA regulator 1)
- FRMPD1 (FERM and PDZ domain containing 1)
- GNA15 (G protein subunit alpha 15)
- GRB7 (growth factor receptor bound protein 7)
- HIC2 (HIC ZBTB transcriptional repressor 2)
- HNRNPH2 (heterogeneous nuclear ribonucleoprotein H2)
- HSPG2 (heparan sulfate proteoglycan 2)
- HUNK (hormonally up-regulated Neu-associated kinase)
- HUS1 (HUS1 checkpoint clamp component)
- ID3 (inhibitor of DNA binding 3)
- ID4 (inhibitor of DNA binding 4)
- IER3IP1 (immediate early response 3 interacting protein 1)
- IFT81 (intraflagellar transport 81)
- IGF2R (insulin like growth factor 2 receptor)
- IGFALS (insulin like growth factor binding protein acid labile subunit)
- IL16 (interleukin 16)
- IL22RA1 (interleukin 22 receptor subunit alpha 1)
- IL6ST (interleukin 6 cytokine family signal transducer)
- INTS9 (integrator complex subunit 9)
- ITGA2B (integrin subunit alpha 2b)
- ITGA7 (integrin subunit alpha 7)
- ITGA8 (integrin subunit alpha 8)
- ITGB4 (integrin subunit beta 4)
- ITIH4 (inter-alpha-trypsin inhibitor heavy chain 4)
- ITPR1 (inositol 1,4,5-trisphosphate receptor type 1)
- KAZALD1 (Kazal type serine peptidase inhibitor domain 1)
- KCND3 (potassium voltage-gated channel subfamily D member 3)
- KDM4C (lysine demethylase 4C)
- KLHDC8A (kelch domain containing 8A)
- KLK13 (kallikrein related peptidase 13)
- KRT5 (keratin 5)
- LHCGR (luteinizing hormone/choriogonadotropin receptor)
- LILRB3 (leukocyte immunoglobulin like receptor B3)
- MAP3K7 (mitogen-activated protein kinase kinase kinase 7)
- MFNG (MFNG O-fucosylpeptide 3-beta-N-acetylglucosaminyltransferase)
- MLN (motilin)
- MYCBP (MYC binding protein)
- NASP (nuclear autoantigenic sperm protein)
- NEU2 (neuraminidase 2)
- NOP14-AS1 (NOP14 antisense RNA 1)
- NPAS1 (neuronal PAS domain protein 1)
- NPEPL1 (aminopeptidase like 1)
- NR3C1 (nuclear receptor subfamily 3 group C member 1)
- NR3C2 (nuclear receptor subfamily 3 group C member 2)
- NR4A3 (nuclear receptor subfamily 4 group A member 3)
- NRSN2 (neurensin 2)
- NSUN6 (NOP2/Sun RNA methyltransferase 6)
- OPTN (optineurin)
- PCLAF (PCNA clamp associated factor)
- PGM5 (phosphoglucomutase 5)
- PHC1 (polyhomeotic homolog 1)
- PITPNM1 (phosphatidylinositol transfer protein membrane associated 1)
- PKLR (pyruvate kinase L/R)
- PMS2P1 (PMS1 homolog 2, mismatch repair system component pseudogene 1)
- PRDM5 (PR/SET domain 5)
- PRKCI (protein kinase C iota)
- PROM1 (prominin 1)
- PRPF18 (pre-mRNA processing factor 18)
- PTCD1 (pentatricopeptide repeat domain 1)
- RAD50 (RAD50 double strand break repair protein)
- RADX (RPA1 related single stranded DNA binding protein, X-linked)
- REEP4 (receptor accessory protein 4)
- RETSAT (retinol saturase)
- RIPOR1 (RHO family interacting cell polarization regulator 1)
- RPA1 (replication protein A1)
- RREB1 (ras responsive element binding protein 1)
- SMYD3 (SET and MYND domain containing 3)
- TAF1A (TATA-box binding protein associated factor, RNA polymerase I subunit A)
- TBC1D1 (TBC1 domain family member 1)
- TCF12 (transcription factor 12)
- TGFB2 (transforming growth factor beta 2)
- TM4SF1 (transmembrane 4 L six family member 1)
- TMEM156 (transmembrane protein 156)
- TRPM3 (transient receptor potential cation channel subfamily M member 3)
- UTP14A (UTP14A small subunit processome component)
- WASHC3 (WASH complex subunit 3)
- WDR59 (WD repeat domain 59)
- WFDC8 (WAP four-disulfide core domain 8)
- WSB1 (WD repeat and SOCS box containing 1)
- XIST (X inactive specific transcript)
- XRCC6 (X-ray repair cross complementing 6)
- YRDC (yrdC N6-threonylcarbamoyltransferase domain containing)
- YWHAH-AS1 (YWHAH antisense RNA 1)
- ZBTB24 (zinc finger and BTB domain containing 24)
- ZNF148 (zinc finger protein 148)
- ZNF512B (zinc finger protein 512B)
- ZNF821 (zinc finger protein 821)

Down-regulated or lower (189):
AMACR, STAT3, AURKA, CD86, BMP2K, ALOX12, ATXN7L1, CRB1, MUC1, SESN1, CDHR1, DHRS2, HOXD10, ARSL, INPP1, CHRNG, TLCD3A, GADD45A, CCT8, NUS1P3, CNPPD1, FOXG1, NR1I2, ASPHD1, RAC2,
HSD17B11, TIMM9, CYP3A43, IQGAP1, TNF, BHLHE40, KIF14, CAPRIN1, FDFT1, CD8A, CCL5, HAND2, CREBBP, PCM1, AQP3, NOSIP, GDNF, ARHGAP25, AQP4, HFE, CYP4A11, BBS9, PSIP1, SCP2, ANO2,
HIKESHI, PTPRK, CENPM, TRAK2, AMBN, RFX5, ACTL8, GOSR2, CD84, LPGAT1, AGPAT4, DNAJA3, TP53BP1, FUBP3, ACVRL1, CAB39, ACAA1, HSPH1, AASS, C12orf43, DAO, FAM149A, HDGFL3, FMO2, PTK2B,
BCAT2, DLEU1, GLUD2, ECI2, MELK, CCND3, LYRM1, DCAF7, NTRK2, DCAF8, EHMT1, FLOT1, EPB41L2, ACTL7B, SLC35A1, DMAC2L, MYO10, AKAP13, RAB3GAP1, MAPKAPK2, GNAS, XPO7, ADAM23, RPN1, CREBZF,
GNA11, PSME2, DPP6, SKIC2, LIPA, BCR, AQR, JADE2, SH3BP5, ARHGEF7, RINT1, RAB11B, CTSD, AUH, HAS1, BLOC1S1, CCNT2, EIF1AX, JMJD6, BABAM2, HROB, SFN, GOLGA2, MTERF3, PAXBP1,
ARHGAP4, RECK, EHD1, EDNRB, ACTB, PSMD2, ART1, ZNF586, YJU2, CALM1, CASP6, ADSL, COL9A2, ADD3, ESRRG, ASMTL-AS1, C3, CLN8, ESPL1, PAPPA2, ADAM11, APEH, MNAT1, KXD1, DYNLT1,
ARID3B, CCR2, DDX19A, CANX, ERAP1, DOC2B, PHGDH, RFC2, ARPC2, PUM2, CCN2, DNAL4, FOXH1, NOS3, ARMCX6, SORBS3, GOSR1, ACO2, KLHL21, CIB2, CFLAR, STAT5B, ERLIN1, CYLD, PSPH,
NMT1, CASP3, ADH5, CD74, MAP2K5, GNG11, ARL4D, EML3, GBX2, ALX3, SGCB, SMIM2, ATP8A1, ANO1
